Gene list: BRD-K34014345_-666_MCF7_6.0_h_10.0_um
Species: Homo sapiens
Database: Harmonizome dataset LINCS L1000 CMAP Signatures of Differentially Expressed Genes for Small Molecules
Set type: small molecule perturbation
Association: gene-small molecule associations by differential expression of gene following small molecule perturbation
Measurement: gene expression by L1000 assay

Increased expression (11):
1060P11.3, AQP3, BASP1, MAFB, MAPKAPK2, MCOLN1, PF4, PIP5K1B, SELENOP, SPON1, TNC

Decreased expression (8):
VEGFA, CADM1, EFEMP1, CALR, FN1, S100A7, CHI3L1, NDRG1
